Gene set: CPC006 PC3 6H-BRD-K49371609-0.09
Species: Homo sapiens
Database: Enrichr library LINCS L1000 Chem Pert
Set type: genes differentially expressed after treatment with a drug or compound
Resource: https://clue.io/

Up-regulated or higher (101):
- ACAA2 (acetyl-CoA acyltransferase 2)
- ACKR4 (atypical chemokine receptor 4)
- ACOX1 (acyl-CoA oxidase 1)
- ACSF2 (acyl-CoA synthetase family member 2)
- ACSL1 (acyl-CoA synthetase long chain family member 1)
- ADAM17 (ADAM metallopeptidase domain 17)
- ADAM22 (ADAM metallopeptidase domain 22)
- ADCK2 (aarF domain containing kinase 2)
- ADCY9 (adenylate cyclase 9)
- ADRB3 (adrenoceptor beta 3)
- AFF1 (ALF transcription elongation factor 1)
- AGER (advanced glycosylation end-product specific receptor)
- AHCYL2 (adenosylhomocysteinase like 2)
- AMDHD2 (amidohydrolase domain containing 2)
- APOBEC3A (apolipoprotein B mRNA editing enzyme catalytic subunit 3A)
- ASAP3 (ArfGAP with SH3 domain, ankyrin repeat and PH domain 3)
- ASCC1 (activating signal cointegrator 1 complex subunit 1)
- ASCL1 (achaete-scute family bHLH transcription factor 1)
- ASPH (aspartate beta-hydroxylase)
- ATP2B1 (ATPase plasma membrane Ca2+ transporting 1)
- ATP8A2 (ATPase phospholipid transporting 8A2)
- BBIP1 (BBSome interacting protein 1)
- CAPN10 (calpain 10)
- CCND2 (cyclin D2)
- CCR1 (C-C motif chemokine receptor 1)
- CD24 (CD24 molecule)
- CDK10 (cyclin dependent kinase 10)
- CDK16 (cyclin dependent kinase 16)
- CEND1 (cell cycle exit and neuronal differentiation 1)
- CHD8 (chromodomain helicase DNA binding protein 8)
- CNOT7 (CCR4-NOT transcription complex subunit 7)
- COPZ1 (coat protein complex I subunit zeta 1)
- DICER1 (dicer 1, ribonuclease III)
- ECEL1 (endothelin converting enzyme like 1)
- EID1 (EP300 interacting inhibitor of differentiation 1)
- EIF4G2 (eukaryotic translation initiation factor 4 gamma 2)
- FAM234B (family with sequence similarity 234 member B)
- FGFR3 (fibroblast growth factor receptor 3)
- FZR1 (fizzy and cell division cycle 20 related 1)
- G3BP2 (G3BP stress granule assembly factor 2)
- GM2A (ganglioside GM2 activator)
- GPR85 (G protein-coupled receptor 85)
- H2AZ1 (H2A.Z variant histone 1)
- HLA-G (major histocompatibility complex, class I, G)
- HTR5A (5-hydroxytryptamine receptor 5A)
- ID4 (inhibitor of DNA binding 4)
- IDS (iduronate 2-sulfatase)
- IDUA (alpha-L-iduronidase)
- IER3IP1 (immediate early response 3 interacting protein 1)
- IFT81 (intraflagellar transport 81)
- IGFALS (insulin like growth factor binding protein acid labile subunit)
- IGHM (immunoglobulin heavy constant mu)
- IL27RA (interleukin 27 receptor subunit alpha)
- IL5RA (interleukin 5 receptor subunit alpha)
- ITGB4 (integrin subunit beta 4)
- ITGB5 (integrin subunit beta 5)
- ITPR1 (inositol 1,4,5-trisphosphate receptor type 1)
- ITSN1 (intersectin 1)
- KAZN (kazrin, periplakin interacting protein)
- KIAA0894
- KIF22 (kinesin family member 22)
- KIF2A (kinesin family member 2A)
- KIR2DS2 (killer cell immunoglobulin like receptor, two Ig domains and short cytoplasmic tail 2)
- KLK13 (kallikrein related peptidase 13)
- KRT34 (keratin 34)
- LGR4 (leucine rich repeat containing G protein-coupled receptor 4)
- LLPH (LLP homolog, long-term synaptic facilitation factor)
- LOX (lysyl oxidase)
- MAPKAPK2 (MAPK activated protein kinase 2)
- MINDY2 (MINDY lysine 48 deubiquitinase 2)
- MIS18A (MIS18 kinetochore protein A)
- MTCL2 (microtubule crosslinking factor 2)
- NALF2 (NALCN channel auxiliary factor 2)
- NOX1 (NADPH oxidase 1)
- NR3C1 (nuclear receptor subfamily 3 group C member 1)
- NR3C2 (nuclear receptor subfamily 3 group C member 2)
- NR4A3 (nuclear receptor subfamily 4 group A member 3)
- NRP1 (neuropilin 1)
- NRXN2 (neurexin 2)
- NUPR1 (nuclear protein 1, transcriptional regulator)
- NUS1P3 (NUS1 pseudogene 3)
- OGDH (oxoglutarate dehydrogenase)
- OXA1L (OXA1L mitochondrial inner membrane insertase)
- PHC1 (polyhomeotic homolog 1)
- PPP2R5D (protein phosphatase 2 regulatory subunit B'delta)
- PROM1 (prominin 1)
- RBMS1 (RNA binding motif single stranded interacting protein 1)
- RECK (reversion inducing cysteine rich protein with kazal motifs)
- RIPOR1 (RHO family interacting cell polarization regulator 1)
- RUVBL1 (RuvB like AAA ATPase 1)
- SEC63 (SEC63 protein translocation regulator)
- TBC1D1 (TBC1 domain family member 1)
- TBC1D9 (TBC1 domain family member 9)
- TDRD3 (tudor domain containing 3)
- TGM3 (transglutaminase 3)
- TJP1 (tight junction protein 1)
- WDR59 (WD repeat domain 59)
- WSB1 (WD repeat and SOCS box containing 1)
- ZWILCH (zwilch kinetochore protein)
- ZXDB (zinc finger X-linked duplicated B)
- ZXDC (ZXD family zinc finger C)

Down-regulated or lower (140):
- PLSCR3 (phospholipid scramblase 3)
- CUL9 (cullin 9)
- RNH1 (ribonuclease/angiogenin inhibitor 1)
- EIF2B1 (eukaryotic translation initiation factor 2B subunit alpha)
- TRIB3 (tribbles pseudokinase 3)
- BSPRY (B-box and SPRY domain containing)
- MAP2K2 (mitogen-activated protein kinase kinase 2)
- GOSR1 (golgi SNAP receptor complex member 1)
- RALA (RAS like proto-oncogene A)
- PGRMC1 (progesterone receptor membrane component 1)
- JMJD6 (jumonji domain containing 6, arginine demethylase and lysine hydroxylase)
- CYP20A1 (cytochrome P450 family 20 subfamily A member 1)
- GRAMD1C (GRAM domain containing 1C)
- ARL6IP1 (ARL6 interacting reticulophagy regulator 1)
- CROCC (ciliary rootlet coiled-coil, rootletin)
- DIAPH1 (diaphanous related formin 1)
- BABAM2 (BRISC and BRCA1 A complex member 2)
- ATG12 (autophagy related 12)
- CHIC2 (cysteine rich hydrophobic domain 2)
- FKBP4 (FKBP prolyl isomerase 4)
- MAVS (mitochondrial antiviral signaling protein)
- STUB1 (STIP1 homology and U-box containing protein 1)
- HLA-C (major histocompatibility complex, class I, C)
- ATP8B4 (ATPase phospholipid transporting 8B4 (putative))
- NOSIP (nitric oxide synthase interacting protein)
- CSRP1 (cysteine and glycine rich protein 1)
- HFE (homeostatic iron regulator)
- DSN1 (DSN1 component of MIS12 kinetochore complex)
- ESRRG (estrogen related receptor gamma)
- SLC35A1 (solute carrier family 35 member A1)
- HSPH1 (heat shock protein family H (Hsp110) member 1)
- DMD (dystrophin)
- TBXA2R (thromboxane A2 receptor)
- COL9A2 (collagen type IX alpha 2 chain)
- GPR135 (G protein-coupled receptor 135)
- DMAC2L (distal membrane arm assembly component 2 like)
- CUL4B (cullin 4B)
- HROB (homologous recombination factor with OB-fold)
- ASB1 (ankyrin repeat and SOCS box containing 1)
- HEG1 (heart development protein with EGF like domains 1)
- UTP25 (UTP25 small subunit processome component)
- DNAAF2 (dynein axonemal assembly factor 2)
- FOXC2 (forkhead box C2)
- ANGPTL2 (angiopoietin like 2)
- GLS (glutaminase)
- B4GALT4 (beta-1,4-galactosyltransferase 4)
- CARMIL1 (capping protein regulator and myosin 1 linker 1)
- ACTB (actin beta)
- KDM3A (lysine demethylase 3A)
- AURKA (aurora kinase A)
- ERAP1 (endoplasmic reticulum aminopeptidase 1)
- AQP3 (aquaporin 3 (Gill blood group))
- DDX4 (DEAD-box helicase 4)
- AMBP (alpha-1-microglobulin/bikunin precursor)
- GOSR2 (golgi SNAP receptor complex member 2)
- APOBR (apolipoprotein B receptor)
- ZNF586 (zinc finger protein 586)
- ZNF175 (zinc finger protein 175)
- NUSAP1 (nucleolar and spindle associated protein 1)
- C3 (complement C3)
- ANKRA2 (ankyrin repeat family A member 2)
- HIF1AN (hypoxia inducible factor 1 subunit alpha inhibitor)
- LPGAT1 (lysophosphatidylglycerol acyltransferase 1)
- GBP1 (guanylate binding protein 1)
- DAXX (death domain associated protein)
- CTF1 (cardiotrophin 1)
- DPYSL3 (dihydropyrimidinase like 3)
- MAP2K5 (mitogen-activated protein kinase kinase 5)
- IQGAP1 (IQ motif containing GTPase activating protein 1)
- MTERF3 (mitochondrial transcription termination factor 3)
- DEPP1 (DEPP autophagy regulator 1)
- HNRNPH2 (heterogeneous nuclear ribonucleoprotein H2)
- NREP (neuronal regeneration related protein)
- CENPC (centromere protein C)
- CYP4A11 (cytochrome P450 family 4 subfamily A member 11)
- ANO10 (anoctamin 10)
- LYRM1 (LYR motif containing 1)
- MELK (maternal embryonic leucine zipper kinase)
- EGFR (epidermal growth factor receptor)
- AOC4P (amine oxidase copper containing 4, pseudogene)
- KHDC4 (KH domain containing 4, pre-mRNA splicing factor)
- ADGRL4 (adhesion G protein-coupled receptor L4)
- GYPA (glycophorin A (MNS blood group))
- AASS (aminoadipate-semialdehyde synthase)
- ARF3 (ARF GTPase 3)
- NRIP3 (nuclear receptor interacting protein 3)
- ANXA11 (annexin A11)
- PHKG2 (phosphorylase kinase catalytic subunit gamma 2)
- APOO (apolipoprotein O)
- ARID3B (AT-rich interaction domain 3B)
- SNTB2 (syntrophin beta 2)
- FANCI (FA complementation group I)
- ATP6V1E1 (ATPase H+ transporting V1 subunit E1)
- PCM1 (pericentriolar material 1)
- CBR3 (carbonyl reductase 3)
- ZBTB3 (zinc finger and BTB domain containing 3)
- TSR3 (TSR3 ribosome maturation factor)
- ATXN7L1 (ataxin 7 like 1)
- HEMK1 (HemK methyltransferase 1, mitochondrial release factors N(5)-glutamine)
- CHRNG (cholinergic receptor nicotinic gamma subunit)
- PTK2B (protein tyrosine kinase 2 beta)
- CACTIN (cactin, spliceosome C complex subunit)
- GABRA4 (gamma-aminobutyric acid type A receptor subunit alpha4)
- KIF15 (kinesin family member 15)
- PUM2 (pumilio RNA binding family member 2)
- DOP1A (DOP1 leucine zipper like protein A)
- SEC61A2 (SEC61 translocon subunit alpha 2)
- SKIC2 (SKI2 subunit of superkiller complex)
- SPAG7 (sperm associated antigen 7)
- HTATSF1 (HIV-1 Tat specific factor 1)
- COPS7A (COP9 signalosome subunit 7A)
- DDX17 (DEAD-box helicase 17)
- EML3 (EMAP like 3)
- GLP2R (glucagon like peptide 2 receptor)
- PSMD2 (proteasome 26S subunit ubiquitin receptor, non-ATPase 2)
- FGF20 (fibroblast growth factor 20)
- STAT5B (signal transducer and activator of transcription 5B)
- DSG2 (desmoglein 2)
- ADH5 (alcohol dehydrogenase 5 (class III), chi polypeptide)
- PSIP1 (PC4 and SRSF1 interacting protein 1)
- AMBN (ameloblastin)
- FLOT1 (flotillin 1)
- KLF9 (KLF transcription factor 9)
- PSMD9 (proteasome 26S subunit, non-ATPase 9)
- FBXW12 (F-box and WD repeat domain containing 12)
- EIF4E2 (eukaryotic translation initiation factor 4E family member 2)
- CHI3L1 (chitinase 3 like 1)
- EED (embryonic ectoderm development)
- CHMP6 (charged multivesicular body protein 6)
- PSME2 (proteasome activator subunit 2)
- MYO10 (myosin X)
- CDH1 (cadherin 1)
- FOXN2 (forkhead box N2)
- IGHM (immunoglobulin heavy constant mu)
- CD84 (CD84 molecule)
- CAT (catalase)
- EDDM3A (epididymal protein 3A)
- HR (HR lysine demethylase and nuclear receptor corepressor)
- ARPP19 (cAMP regulated phosphoprotein 19)
- AQP4 (aquaporin 4)
